CRCGN015_MCF10A.WT.HP_24H:G24
Homo sapiens, Harmonizome dataset Carcinogenome Chemical Perturbation Carcinogenicity Signatures

4,8-dihydroxy-2-quinolinecarboxylic acid 11.1 um perturbation at 24 h in MCF10A.WT.HP (Carcinogenome)

Set type: small molecule perturbation
Association: gene-small molecule perturbation associations by differential expression of gene following small molecule perturbation
Measurement: gene expression by L1000 assay

Increased expression (14):
ABCC5, RRS1, CIAO3, TRIM13, NUDT9, TCEA2, VAV3, TMEM109, TBX2, RGS19, COMP, GRWD1, VPS51, HPS6

Decreased expression (15):
- HMG20B (high mobility group 20B)
- TXLNA (taxilin alpha)
- ISOC1 (isochorismatase domain containing 1)
- TRAPPC3 (trafficking protein particle complex subunit 3)
- MSN (moesin)
- ITFG1 (integrin alpha FG-GAP repeat containing 1)
- NPDC1 (neural proliferation, differentiation and control 1)
- MSMO1 (methylsterol monooxygenase 1)
- ALDOC (aldolase, fructose-bisphosphate C)
- MTERF3 (mitochondrial transcription termination factor 3)
- COG2 (component of oligomeric golgi complex 2)
- IQGAP1 (IQ motif containing GTPase activating protein 1)
- RALB (RAS like proto-oncogene B)
- TAF12 (TATA-box binding protein associated factor 12)
- BZW1 (basic leucine zipper and W2 domains 1)
